# CPC017 HEPG2 6H-jak3 inhibitor vi-10.0

Organism: Homo sapiens
Source: Enrichr library LINCS L1000 Chem Pert
Set type: genes differentially expressed after treatment with a drug or compound
Resource: https://clue.io/

Up-regulated or higher (100):
HNRNPAB, CACNA1I, KIR3DL1, FAM234B, HUS1, INO80B, AKR1B1, BTBD8, ARHGAP33, FRZB, ATRX, HNRNPA3, DTNA, REX1BD, JTB, ITGB4, AGER, ZNF232, TFCP2, CARMIL1, NEMP1, LOX, HLTF, RNF19B, ASCL1,
CLDN7, SUB1, INPP5B, PSME4, TCP10L3, SLC27A3, ENDOU, LILRA2, INF2, ARHGAP35, JPT2, ARHGEF6, BRD3OS, NPR2, MYOZ2, ITGA2B, CAT, PREPL, CASP1, CYP2E1, ADH5, MAB21L1, CDC40, ITCH, HOOK2,
CSK, OAZ3, ATP11A, AHCYL2, ACVR1, ARHGAP19, KIAA0894, ZNF821, DDIT4, BAHCC1, ARL6IP1, ALX3, CAPG, DDB2, CMAS, UBE2C, NPFFR1, TCF12, ATP2B3, RPAIN, KCND3, PTPRC, PGRMC1, CCND2, AGTR2,
NR0B2, PSG1, APOE, VPS26C, EN1, NR3C1, LHCGR, CDX1, ATXN10, BCLAF1, PRUNE1, KLK8, ATP2B1, GUF1, ZNF148, NABP1, UBQLN2, HAVCR1, NR0B1, AOX1, UTP14A, HCG4B, EMC7, DDX28, MIS18A

Down-regulated or lower (83):
CHIC2, GPER1, AGK, SPINK2, ICAM3, RPN1, AMOT, CLN3, CCNK, ATP2C1, TIMP2, ETFB, OXCT1, F7, CD47, IL1B, MELK, CYP3A43, SLC30A10, ANKRD12, CIITA, BAD, COL4A3, ASB1, COG7,
STK39, PTPRK, COASY, HROB, CAPNS1, CALCRL, RNH1, C2CD2L, GP2, HPRT1, BNC2, EP300, HSPH1, C1orf116, TSPAN6, RAB11FIP2, DAG1, NPEPL1, DEGS1, PPP1R14B, IRF1, VAPB, SLC38A6, SRC, ALMS1,
GPATCH3, RREB1, CD81, EGR4, RNASEH2A, C2CD2, STAT5B, CHRNG, BCAT1, GFI1B, ATP6V1D, DR1, EBP, GPX7, PSME2, CETP, EGFR, CCT8L2, CCZ1, BABAM2, COPZ2, IL4R, RPIA, CA1, CAPRIN1,
BTBD7, FBXW7, DIAPH1, VPS28, ABCC3, DNAJA3, DAXX, CRYZ
